LJP005 HCC515 24H-crizotinib-10
Homo sapiens, Enrichr library LINCS L1000 Chem Pert

Set type: genes differentially expressed after treatment with a drug or compound
Resource: https://clue.io/

Up-regulated or higher (85):
- EIF2S3 (eukaryotic translation initiation factor 2 subunit gamma)
- SERPINB3 (serpin family B member 3)
- ATP6V1A (ATPase H+ transporting V1 subunit A)
- CYP51A1 (cytochrome P450 family 51 subfamily A member 1)
- DUSP4 (dual specificity phosphatase 4)
- FDFT1 (farnesyl-diphosphate farnesyltransferase 1)
- CLCA2 (chloride channel accessory 2)
- H2BC21 (H2B clustered histone 21)
- LDLR (low density lipoprotein receptor)
- SERPINB2 (serpin family B member 2)
- SREBF2 (sterol regulatory element binding transcription factor 2)
- FDPS (farnesyl diphosphate synthase)
- DUSP6 (dual specificity phosphatase 6)
- H2BC12L (H2B clustered histone 12 like)
- DUSP5 (dual specificity phosphatase 5)
- H1-2 (H1.2 linker histone, cluster member)
- S100A8 (S100 calcium binding protein A8)
- GPX3 (glutathione peroxidase 3)
- ACAT2 (acetyl-CoA acetyltransferase 2)
- NPC1 (NPC intracellular cholesterol transporter 1)
- DPP4 (dipeptidyl peptidase 4)
- CYP1B1 (cytochrome P450 family 1 subfamily B member 1)
- TMEM135 (transmembrane protein 135)
- TCN1 (transcobalamin 1)
- IFI6 (interferon alpha inducible protein 6)
- FADS1 (fatty acid desaturase 1)
- POLD4 (DNA polymerase delta 4, accessory subunit)
- SCD (stearoyl-CoA desaturase)
- DHCR7 (7-dehydrocholesterol reductase)
- SQLE (squalene epoxidase)
- FABP4 (fatty acid binding protein 4)
- LSS (lanosterol synthase)
- DBI (diazepam binding inhibitor, acyl-CoA binding protein)
- ERG28 (ergosterol biosynthesis 28 homolog)
- CHI3L1 (chitinase 3 like 1)
- CRABP2 (cellular retinoic acid binding protein 2)
- MVD (mevalonate diphosphate decarboxylase)
- SC5D (sterol-C5-desaturase)
- AKR1C1 (aldo-keto reductase family 1 member C1)
- RDH11 (retinol dehydrogenase 11)
- NSDHL (NAD(P) dependent 3-beta-hydroxysteroid dehydrogenase NSDHL)
- S100A2 (S100 calcium binding protein A2)
- ISG15 (ISG15 ubiquitin like modifier)
- H2BC5 (H2B clustered histone 5)
- LAMP1 (lysosome associated membrane protein 1)
- CD55 (CD55 molecule (Cromer blood group))
- DHCR24 (24-dehydrocholesterol reductase)
- TM4SF1 (transmembrane 4 L six family member 1)
- AKR1C2 (aldo-keto reductase family 1 member C2)
- HMGCS1 (3-hydroxy-3-methylglutaryl-CoA synthase 1)
- H2AC6 (H2A clustered histone 6)
- MSMO1 (methylsterol monooxygenase 1)
- HSD17B7 (hydroxysteroid 17-beta dehydrogenase 7)
- ACLY (ATP citrate lyase)
- AREG (amphiregulin)
- SQSTM1 (sequestosome 1)
- CEACAM6 (CEA cell adhesion molecule 6)
- TMEM97 (transmembrane protein 97)
- CXCL8 (C-X-C motif chemokine ligand 8)
- ACSL3 (acyl-CoA synthetase long chain family member 3)
- KRT6A (keratin 6A)
- H2BC12 (H2B clustered histone 12)
- CXCL5 (C-X-C motif chemokine ligand 5)
- SPRR1B (small proline rich protein 1B)
- KRT13 (keratin 13)
- ATP6V1E1 (ATPase H+ transporting V1 subunit E1)
- OXCT1 (3-oxoacid CoA-transferase 1)
- CFD (complement factor D)
- GNA15 (G protein subunit alpha 15)
- TRIB3 (tribbles pseudokinase 3)
- MAOA (monoamine oxidase A)
- CD24 (CD24 molecule)
- SLC12A2 (solute carrier family 12 member 2)
- NEU1 (neuraminidase 1)
- TACSTD2 (tumor associated calcium signal transducer 2)
- EBP (EBP cholestenol delta-isomerase)
- MAOB (monoamine oxidase B)
- CLCN3 (Cl-/H+ antiporter 3)
- IDI1 (isopentenyl-diphosphate delta isomerase 1)
- CD163 (CD163 molecule)
- APOD (apolipoprotein D)
- INSIG1 (insulin induced gene 1)
- FADS2 (fatty acid desaturase 2)
- HMGCR (3-hydroxy-3-methylglutaryl-CoA reductase)
- DCLK1 (doublecortin like kinase 1)

Down-regulated or lower (37):
ADRB2, CADM1, CALR, CD99, CDH11, COL3A1, COL4A1, COL4A2, COL5A1, EPHB2, F3, FOLR1, GATA2, GBP1, H2AX, HEPH, ID1, ID3, IGFBP3, IGFBP7, KLF10, LEF1, LUM, MLLT11, NLRP2,
NR2F1, NR2F2, PLAGL1, RPL38, RPS11, SCG5, SERPINA1, SLC26A2, SORL1, TPM1, UGDH, WT1
